# FGFR4

Organism: Homo sapiens
Source: Harmonizome dataset CM4AI KOLF21J CRISPRi Gene Perturbation Atlas
Set type: gene perturbation
Association: gene-gene perturbation associations by differential expression of gene A following perturbation of gene B
Measurement: gene expression by RNA-seq

fibroblast growth factor receptor 4. The protein encoded by this gene is a member of the fibroblast growth factor receptor family, where amino acid sequence is highly conserved between members and throughout evolution. FGFR family members differ from one another in their ligand affinities and tissue distribution. A full-length representative protein would consist of an extracellular region, composed of three immunoglobulin-like domains, a single hydrophobic membrane-spanning segment and a cytoplasmic tyrosine kinase domain. The extracellular portion of the protein interacts with fibroblast growth factors, setting in motion a cascade of downstream signals, ultimately influencing mitogenesis and differentiation. The genomic organization of this gene, compared to members 1-3, encompasses 18 exons rather than 19 or 20. Although alternative splicing has been observed, there is no evidence that the C-terminal half of the IgIII domain of this protein varies between three alternate forms, as indicated for members 1-3. This particular family member preferentially binds acidic fibroblast growth factor and, although its specific function is unknown, it is overexpressed in gynecological tumor samples, suggesting a role in breast and ovarian tumorigenesis. [provided by RefSeq, Jul 2008] (NCBI Entrez Gene Database, 2264)

Increased expression (219):
SERPINB3, NOTUM, HAMP, PFKFB1, TNFRSF19, C9orf152, DMRT1, CXCL16, BHLHA9, GOLGA6D, RBM45, SLC11A1, DAND5, GPR149, ZNF703, ATOH8, CIMAP1B, PNPLA1, SERTM2, C3orf22, GARIN1A, SLC5A7, AURKAIP1, BRI3, PTMA,
ZNF492, GJA10, PCDHGB3, TNFRSF6B, TXNDC8, GOLGA2, DUXB, ADGRE1, VWA5B2, CD93, LRRC53, PAX8, ADGB, AVPR2, ARSG, HBZ, GALP, CELA1, HBM, CRYGA, HCRTR2, TGFB1, PAX4, ESX1, LILRB3,
SIGLEC1, RSPO1, ADH1B, MFAP5, PECAM1, VSX1, SPEGNB, HBG2, OR2T8, SPRR2F, PKD2L1, IQCF3, CYLC2, PROZ, ASB9, ROPN1L, ZNF726, TBC1D3I, CD8B2, H3-7, MAJIN, CCDC187, BNIP5, ANKRD40CL, SELP,
XKR3, ARMCX5-GPRASP2, UGT2B7, MSX2, CD79A, COXFA4L2, PTPRM, PRKAG3, TBX20, COL19A1, GJA3, MIP, C1QTNF9, HTR3D, ARL14EPL, ASIC1, GDF9, TAS1R2, BARX2, NR0B1, THG1L, SIX3, LGALS2, EDN3, IFNL4,
GH1, VCAM1, EVPLL, APOBEC3A, NNMT, RNF225, CATIP, TGM4, GALNTL5, PDCD1LG2, PRSS37, PAGE2B, DHRS7C, CRYBB3, MR1, SPATA31E1, ANKRD60, PCDHGB2, TBC1D10C, PITPNB, SLC32A1, SPATA3, CMTM8, ZMYND10, CLEC4D,
PGR, TRIM7, ANXA8, IL24, CDC42EP3, DNPH1, ZNF804A, ABCA6, IL23R, WNT2, C22orf31, TPPP, LDHC, MRC1, KCNA5, RBM8A, CLEC1A, SSX1, SLC38A11, OR51I2, ZNF648, C14orf180, DBNDD1, LY6G6D, SLN,
OR2C1, GRM6, WARS1, H3C4, TBX22, DYNAP, BTNL8, MST1, RPL12, PLAU, GPR75-ASB3, AGPAT2, TMC8, CRIPTO3, AANAT, AP5Z1, WNT16, KRT15, SPINK13, COX17, CDC45, FRMD4B, CENPK, SLC5A12, MTHFD2,
CFAP36, ZNF76, PCID2, FAM219B, UEVLD, ANAPC13, PTRH1, SUGP2, ZNF549, NDUFB2, AHNAK2, SPATA20, ALKBH4, KIZ, HSD17B8, SUOX, ENY2, MTSS1, NRBP1, SUGCT, PSMB6, SCN7A, CEP104, EPHX3, ST3GAL4,
SLC15A1, TSKS, LUC7L, CNTNAP3, EXOC8, POGLUT3, DBF4B, ARL2, U2AF1, HMOX1, SACK1G, PHF1, GRIK3, LTN1, MYT1L, PRDX3, SMC1B, C12orf57, KIT

Decreased expression (109):
- BAIAP3 (BAI1 associated protein 3)
- TICAM1 (TIR domain containing adaptor molecule 1)
- BTBD8 (BTB domain containing 8)
- PRB3 (proline rich protein BstNI subfamily 3)
- POMZP3 (POM121 and ZP3 fusion)
- PARVG (parvin gamma)
- MYL7 (myosin light chain 7)
- BTBD18 (BTB domain containing 18)
- MMP26 (matrix metallopeptidase 26)
- CIMAP2 (ciliary microtubule associated protein 2)
- AMBP (alpha-1-microglobulin/bikunin precursor)
- CLIP4 (CAP-Gly domain containing linker protein family member 4)
- RCHY1 (ring finger and CHY zinc finger domain containing 1)
- SARDH (sarcosine dehydrogenase)
- HLA-DRB1 (major histocompatibility complex, class II, DR beta 1)
- MSH3 (mutS homolog 3)
- FAM171B (family with sequence similarity 171 member B)
- JPT1 (Jupiter microtubule associated homolog 1)
- DHRS12 (dehydrogenase/reductase 12)
- SMIM26 (small integral membrane protein 26)
- MAP3K12 (mitogen-activated protein kinase kinase kinase 12)
- WDCP (WD repeat and coiled coil containing)
- LRRC37A2 (leucine rich repeat containing 37 member A2)
- ZNF749 (zinc finger protein 749)
- MAPK1 (mitogen-activated protein kinase 1)
- PPRC1 (PPARG related coactivator 1)
- RB1CC1 (RB1 inducible coiled-coil 1)
- FBXW10 (F-box and WD repeat domain containing 10)
- DCTD (dCMP deaminase)
- KL (klotho)
- GRIN3B (glutamate ionotropic receptor NMDA type subunit 3B)
- GNPNAT1 (glucosamine-phosphate N-acetyltransferase 1)
- MPP7 (MAGUK p55 scaffold protein 7)
- CAPN9 (calpain 9)
- GBP4 (guanylate binding protein 4)
- F7 (coagulation factor VII)
- PABPC1L2A (poly(A) binding protein cytoplasmic 1 like 2A)
- TRPV5 (transient receptor potential cation channel subfamily V member 5)
- CCR3 (C-C motif chemokine receptor 3)
- SBSN (suprabasin)
- GJA5 (gap junction protein alpha 5)
- GSC (goosecoid homeobox)
- COLEC10 (collectin subfamily member 10)
- IZUMO3 (IZUMO family member 3)
- TMEM176B (transmembrane protein 176B)
- SAMD11 (sterile alpha motif domain containing 11)
- HIC1 (HIC ZBTB transcriptional repressor 1)
- FCER1G (Fc epsilon receptor Ig)
- MSANTD1 (Myb/SANT DNA binding domain containing 1)
- CARD9 (caspase recruitment domain family member 9)
- HSPB2 (heat shock protein family B (small) member 2)
- MAGEB17 (MAGE family member B17)
- CMTM5 (CKLF like MARVEL transmembrane domain containing 5)
- CNTNAP1 (contactin associated protein 1)
- RSAD2 (radical S-adenosyl methionine domain containing 2)
- CLDN34 (claudin 34)
- SHISA8 (shisa family member 8)
- ZNF843 (zinc finger protein 843)
- LY96 (lymphocyte antigen 96)
- SLC17A6 (solute carrier family 17 member 6)
- ADAM29 (ADAM metallopeptidase domain 29)
- GJB5 (gap junction protein beta 5)
- GPR179 (G protein-coupled receptor 179)
- NLRP3 (NLR family pyrin domain containing 3)
- DDX52 (DExD-box helicase 52)
- ZNF853 (zinc finger protein 853)
- EXT1 (exostosin glycosyltransferase 1)
- ZC4H2 (zinc finger C4H2-type containing)
- NEFH (neurofilament heavy chain)
- SPEN (spen family transcriptional repressor)
- GTF2A1L (general transcription factor IIA subunit 1 like)
- PHF21B (PHD finger protein 21B)
- OR14A16 (olfactory receptor family 14 subfamily A member 16)
- CAVIN1 (caveolae associated protein 1)
- GBA1 (glucosylceramidase beta 1)
- PRR22 (proline rich 22)
- BARX1 (BARX homeobox 1)
- CHRNA10 (cholinergic receptor nicotinic alpha 10 subunit)
- SLC38A9 (solute carrier family 38 member 9)
- NDRG2 (NDRG family member 2)
- CHMP5 (charged multivesicular body protein 5)
- NXT2 (nuclear transport factor 2 like export factor 2)
- IFRD1 (interferon related developmental regulator 1)
- RELL2 (RELT like 2)
- BCAS3 (BCAS3 microtubule associated cell migration factor)
- SPINDOC (spindlin interactor and repressor of chromatin binding)
- PHLDB2 (pleckstrin homology like domain family B member 2)
- ETFA (electron transfer flavoprotein subunit alpha)
- BRD2 (bromodomain containing 2)
- RAD54L (RAD54 like)
- SLC9A8 (solute carrier family 9 member A8)
- ATMIN (ATM interactor)
- BNC2 (basonuclin zinc finger protein 2)
- ICAM5 (intercellular adhesion molecule 5)
- CEBPD (CCAAT enhancer binding protein delta)
- PPCDC (phosphopantothenoylcysteine decarboxylase)
- PRKAG2 (protein kinase AMP-activated non-catalytic subunit gamma 2)
- SMC5 (structural maintenance of chromosomes 5)
- AMIGO2 (adhesion molecule with Ig like domain 2)
- MLST8 (MTOR associated protein MLST8)
- ZNF219 (zinc finger protein 219)
- NUP153 (nucleoporin 153)
- SNTG2 (syntrophin gamma 2)
- PKD1 (polycystin 1, transient receptor potential channel interacting)
- CDK20 (cyclin dependent kinase 20)
- GDE1 (glycerophosphodiester phosphodiesterase 1)
- VEGFA (vascular endothelial growth factor A)
- SLC60A1 (solute carrier family 60 member 1)
- TUBGCP5 (tubulin gamma complex component 5)
